BIN2
Homo sapiens, Harmonizome dataset LINCS L1000 CMAP CRISPR Knockout Consensus Signatures

bridging integrator 2.  (NCBI Entrez Gene Database, 51411)

Link: https://ncbi.nlm.nih.gov/gene/51411
Set type: gene perturbation
Association: gene-gene associations by differential expression of gene A following perturbation of gene B
Measurement: gene expression by L1000 assay

Increased expression (249):
XIC, ALCAM, ACTA2, IFI27, EPCAM, RCAN1, CD93, CLIC5, TCIM, RGCC, AKAP12, TPBG, NT5E, LRRFIP1, AGR2, MX1, KYNU, DAXX, NEBL, CXCL12, CYP4B1, LAMC2, MLF1, CALB1, LAMP3,
TNFAIP3, IFI44, INHBA, CCN2, GPRC5A, SPARC, FABP1, BHLHE41, LMCD1, APOLD1, ALDOB, SERPINA1, TFF1, PRKCA, FXR1, SLC39A4, ISG20, ANXA1, CCND1, STEAP1, LEFTY1, ISG15, AREG, TP53I3, CASP7,
MFAP5, HSPH1, IFIT1, MYO5C, ADD3, PRAME, SLC1A1, SERPINB6, ASPN, VWF, ESRP1, TSPAN1, MAGEA12, THBS2, NEDD9, UBE2E3, LTBP2, BIRC3, MAGEA3, TAF9B, HOXC6, DKK1, GPR137B, STC1, CXCL1,
HOXB7, LINC00623, KLF7, PODXL, PDE2A, CYP1B1, XPO7, SPATA2L, MUC16, HSPA1A, INSR, MYO1B, ZBED2, ASAP2, IVNS1ABP, CDC42EP3, ZFP36L2, MAN1A1, RPS6KA2, ANO1, SOBP, TMEM204, SLC12A1, AZIN1, MYO1D,
SERPINA5, MAL, LMO2, NTRK2, SERPINA3, AGPS, ARHGEF40, CRIP1, BGN, MECOM, ATXN1, MAFB, KLF4, SCNN1A, ESD, ERAP2, CSGALNACT1, PCK1, PDK4, TOX, POSTN, IFIH1, PALLD, PCTP, COL15A1,
FAM171A1, FKBP5, ASRGL1, SLC12A2, ZNF165, IFI16, ARPP19, ACKR3, SLC35A3, SMAD2, CEMIP, ACAT1, CLDN8, COL14A1, CBR3, DHRS9, EXOC5, SLC5A6, CXCL5, WIPI1, MAB21L2, SELE, PON2, GREM1, CD96,
MYO5A, NFATC3, MAP2K6, PDP1, PPP1R7, CPT1A, RARRES1, PLAT, LPXN, HOMER1, S100P, UCP2, CFH, HSP90AA1, LY75, RTCA, EIF6, PCDH9, ALDH1A3, DRC9, AOC1, EMP1, RGS5, MGP, NBN,
GLG1, SLC6A14, PLEKHA1, ETNK1, ALDH1A1, PCCA, CDKN1A, ALDH5A1, ECPAS, ADH1B, ARAP2, TAC1, ZNF423, PHLDA1, ITM2C, RBMS1, MTUS1, FBLN5, GREB1, CYBRD1, FXYD3, PEX2, AHCY, STON1, PDCD4,
IL15, RAPGEF5, RAB21, IRF6, IGFBP2, KLF9, TMEM243, NKX2-1, FIS1, PRKCH, CDK5RAP3, WWOX, BID, SORBS2, HSD11B2, TBL1XR1, OAS3, SERINC5, EIF4E2, PTHLH, KCTD12, ROBO1, MMP10, BRD2, SUMO1,
UBR5, NFIB, CGGBP1, PLAUR, KLF6, FGFR2, SLC31A2, PTGS2, PNMA8A, DEFB1, ALDH1A2, ALB, LRP4, LPIN1, TBC1D1, NRN1, DPEP1, OAS2, DMTF1, SNX13, CFAP20, ERP44, MMP3, SAMD9

Decreased expression (250):
DNAJA3, CHI3L1, P3H2, MBOAT7, TMEM158, RPS4Y1, PRKAR2B, IMPA2, EIF1AY, HBD, TIMM22, PRDX2, KDM5D, PHACTR2, CHIC2, HOPX, TGFB1, MTCL1, CEBPA, CRYAB, RXRA, KANK1, LDOC1, PPL, SOD2,
AGT, EHD2, CXCL9, KRT16, PAM16, KAZN, PGRMC2, S100A4, S100A8, SPINK2, LSM5, PCLAF, KRT14, CNPY3, TMEM165, TFPI, PKM, PLD3, EMP3, CITED2, CLU, MGRN1, H2AX, RAPSN, CGA,
HK2, EPHB6, DENND5A, SDF4, RAB8A, CALR, PITX1, KRT17, ELANE, ZNF160, ACTC1, NXN, PKP1, NFE2, PLK2, CALML3, RTN2, NPIPB3, SKIC2, FAM193B, HSPB8, PAX6, ABCB6, IDO1, STK38,
TMEM259, ZNF91, MB, PPP1R3C, BST2, KRT1, NUPR1, GANAB, MBL2, AZU1, ITGA7, EML3, CKM, CRLF1, KRT10, PTN, KRT5, QSOX1, LRP8, CA12, MLST8, H2AZ1, KCNS3, PLA2G2A, PTP4A3,
HLA-C, PMP22, BSG, SLC75A1, FBXW12, RASGRP2, BTBD2, RBFOX1, PLCB3, ATP7A, GINS1, WASHC4, LEPROTL1, TYMS, SLN, LMNB1, SERPINB2, ANKRD27, ABHD17A, CXCL10, CHAC1, ATP2B4, WSB1, GAL, PDGFC,
CRCT1, SLC22A17, PPFIA4, AKR1B1, GLYR1, AZGP1, PPP1R1A, HDC, BCAT2, SUB1, CIDEA, ENC1, ECHDC3, NREP, NMU, CAPN15, CAMK1, RAB5IF, CLCN3, P4HB, PLBD1, HACD1, ALDH3A2, NDFIP1, TLE2,
DDX3Y, CTSG, CTBP1, SUPV3L1, LMNB2, GBP1, DHDDS, DNMT3B, CNTNAP2, CDIP1, TMED5, LAPTM4B, SV2B, CYB5A, MSL2, NOTCH2, CD37, PCNA, CITED1, COG7, NPTX1, TGFB3, CPB1, CD320, MAPK8IP3,
APOC1, RAD23B, HK1, PGGHG, ASAP3, PRR11, FST, HAMP, CPA4, PRC1, NNAT, CTNND1, SLPI, AQP5, MS4A3, PI3, NEFH, ABCA2, CKAP4, COL4A5, GPX1, DHFR, FAT2, TENT4A, TNNI2,
RRBP1, SEH1L, CPSF4, MT3, ME1, PYGL, GALNT1, CDK11A, TMEM45A, MFGE8, ALG6, TSPO, PACSIN2, MYBPC2, RGS16, KLHDC3, NUCB1, OSBPL10, LARS1, PDHX, CHST2, PBXIP1, NOTCH2NLA, CAMP, CERS4,
G6PD, MEST, FAM234B, RNASE2, PRG2, HPGDS, GRAMD4, GPAA1, PEX6, CALY, AKAP10, SLC25A22, PTPA, TLK2, DDX6, SPRR1A, SCAMP4, CELSR1, TNFRSF25, TTN, ATP8B4, ZNF611, CDC20, STK26, NPTN
